Organism: Homo sapiens
Source: Enrichr library LINCS L1000 Chem Pert
Set type: genes differentially expressed after treatment with a drug or compound
Resource: https://clue.io/

Up-regulated or higher (114):
- RTN3 (reticulon 3)
- DTX2 (deltex E3 ubiquitin ligase 2)
- CEP68 (centrosomal protein 68)
- CTBS (chitobiase)
- CHRNA4 (cholinergic receptor nicotinic alpha 4 subunit)
- ABCC5 (ATP binding cassette subfamily C member 5)
- IER3IP1 (immediate early response 3 interacting protein 1)
- RPL5 (ribosomal protein L5)
- DBP (D-box binding PAR bZIP transcription factor)
- BHLHE40 (basic helix-loop-helix family member e40)
- GABRB3 (gamma-aminobutyric acid type A receptor subunit beta3)
- PARP2 (poly(ADP-ribose) polymerase 2)
- HSPH1 (heat shock protein family H (Hsp110) member 1)
- CACNG5 (calcium voltage-gated channel auxiliary subunit gamma 5)
- CCR9 (C-C motif chemokine receptor 9)
- AK2 (adenylate kinase 2)
- HDC (histidine decarboxylase)
- ZZEF1 (zinc finger ZZ-type and EF-hand domain containing 1)
- REEP5 (receptor accessory protein 5)
- ZNHIT1 (zinc finger HIT-type containing 1)
- RAD50 (RAD50 double strand break repair protein)
- ASB4 (ankyrin repeat and SOCS box containing 4)
- WASHC4 (WASH complex subunit 4)
- JPT2 (Jupiter microtubule associated homolog 2)
- TCERG1 (transcription elongation regulator 1)
- GOLGA2 (golgin A2)
- ZNHIT6 (zinc finger HIT-type containing 6)
- SORBS3 (sorbin and SH3 domain containing 3)
- AASS (aminoadipate-semialdehyde synthase)
- ATG9A (autophagy related 9A)
- COL4A3 (collagen type IV alpha 3 chain)
- CNOT6 (CCR4-NOT transcription complex subunit 6)
- BCL7A (BAF chromatin remodeling complex subunit BCL7A)
- MIA2 (MIA SH3 domain ER export factor 2)
- CMPK1 (cytidine/uridine monophosphate kinase 1)
- AQP7 (aquaporin 7)
- ZSCAN16 (zinc finger and SCAN domain containing 16)
- ZNHIT2 (zinc finger HIT-type containing 2)
- ZP2 (zona pellucida glycoprotein 2)
- AHCYL2 (adenosylhomocysteinase like 2)
- ACTL8 (actin like 8)
- PPARG (peroxisome proliferator activated receptor gamma)
- BCLAF1 (BCL2 associated transcription factor 1)
- CACNG4 (calcium voltage-gated channel auxiliary subunit gamma 4)
- CCNG2 (cyclin G2)
- CHRNA9 (cholinergic receptor nicotinic alpha 9 subunit)
- ZNF839 (zinc finger protein 839)
- GRIK1 (glutamate ionotropic receptor kainate type subunit 1)
- XPNPEP2 (X-prolyl aminopeptidase 2)
- CDC14B (cell division cycle 14B)
- FOXJ3 (forkhead box J3)
- ZNF93 (zinc finger protein 93)
- ZNRF4 (zinc and ring finger 4)
- CTSE (cathepsin E)
- YIPF1 (Yip1 domain family member 1)
- CHD8 (chromodomain helicase DNA binding protein 8)
- ACAA2 (acetyl-CoA acyltransferase 2)
- HLTF (helicase like transcription factor)
- CBFA2T2 (CBFA2/RUNX1 partner transcriptional co-repressor 2)
- HTR5A (5-hydroxytryptamine receptor 5A)
- ZNF787 (zinc finger protein 787)
- ZRSR2 (zinc finger CCCH-type, RNA binding motif and serine/arginine rich 2)
- CA14 (carbonic anhydrase 14)
- POU5F1P4 (POU class 5 homeobox 1 pseudogene 4)
- ITGB3BP (integrin subunit beta 3 binding protein)
- ANGPTL2 (angiopoietin like 2)
- TBC1D31 (TBC1 domain family member 31)
- ODAD2 (outer dynein arm docking complex subunit 2)
- FAM182B (family with sequence similarity 182 member B)
- ATF4 (activating transcription factor 4)
- CHP2 (calcineurin like EF-hand protein 2)
- PPAN (peter pan homolog)
- HOMER2 (homer scaffold protein 2)
- ZNF783 (zinc finger protein 783)
- ULK2 (unc-51 like autophagy activating kinase 2)
- ANXA11 (annexin A11)
- ANKRA2 (ankyrin repeat family A member 2)
- ITPR1 (inositol 1,4,5-trisphosphate receptor type 1)
- ZNHIT3 (zinc finger HIT-type containing 3)
- BABAM2 (BRISC and BRCA1 A complex member 2)
- CPNE3 (copine 3)
- MELK (maternal embryonic leucine zipper kinase)
- CREB3L1 (cAMP responsive element binding protein 3 like 1)
- TMED10 (transmembrane p24 trafficking protein 10)
- ADGRE5 (adhesion G protein-coupled receptor E5)
- ST8SIA3 (ST8 alpha-N-acetyl-neuraminide alpha-2,8-sialyltransferase 3)
- H2BC8 (H2B clustered histone 8)
- APMAP (adipocyte plasma membrane associated protein)
- ZSCAN12 (zinc finger and SCAN domain containing 12)
- NMT1 (N-myristoyltransferase 1)
- CDC42EP4 (CDC42 effector protein 4)
- IFT122 (intraflagellar transport 122)
- MLN (motilin)
- ZNF79 (zinc finger protein 79)
- KNL1 (kinetochore scaffold 1)
- CLU (clusterin)
- AMACR (alpha-methylacyl-CoA racemase)
- ENSA (endosulfine alpha)
- C5 (complement C5)
- CAPZA2 (capping actin protein of muscle Z-line subunit alpha 2)
- AP1M2 (adaptor related protein complex 1 subunit mu 2)
- KIAA0509
- WASHC3 (WASH complex subunit 3)
- HADH (hydroxyacyl-CoA dehydrogenase)
- PIGB (phosphatidylinositol glycan anchor biosynthesis class B)
- PTMA (prothymosin alpha)
- HLF (HLF transcription factor, PAR bZIP family member)
- TBC1D1 (TBC1 domain family member 1)
- KBTBD2 (kelch repeat and BTB domain containing 2)
- ZNF862 (zinc finger protein 862)
- ERAP1 (endoplasmic reticulum aminopeptidase 1)
- PFKL (phosphofructokinase, liver type)
- ARPC2 (actin related protein 2/3 complex subunit 2)
- ENTREP3 (endosomal transmembrane epsin interactor 3)

Down-regulated or lower (29):
- DHRS2 (dehydrogenase/reductase 2)
- ALX3 (ALX homeobox 3)
- GTF3C1 (general transcription factor IIIC subunit 1)
- MMP1 (matrix metallopeptidase 1)
- JADE2 (jade family PHD finger 2)
- EEF1B2 (eukaryotic translation elongation factor 1 beta 2)
- NIPSNAP1 (nipsnap homolog 1)
- DDX17 (DEAD-box helicase 17)
- LOC644450
- CREM (cAMP responsive element modulator)
- ABHD2 (abhydrolase domain containing 2, acylglycerol lipase)
- ATXN7L1 (ataxin 7 like 1)
- PRY (PTPN13 like Y-linked)
- KATNA1 (katanin catalytic subunit A1)
- ADRB1 (adrenoceptor beta 1)
- BRD4 (bromodomain containing 4)
- DNAJC4 (DnaJ heat shock protein family (Hsp40) member C4)
- CADM3 (cell adhesion molecule 3)
- KAT7 (lysine acetyltransferase 7)
- APBB2 (amyloid beta precursor protein binding family B member 2)
- CHRNA2 (cholinergic receptor nicotinic alpha 2 subunit)
- CPEB1 (cytoplasmic polyadenylation element binding protein 1)
- DKC1 (dyskerin pseudouridine synthase 1)
- AMOT (angiomotin)
- BCR (BCR activator of RhoGEF and GTPase)
- FAM216A (family with sequence similarity 216 member A)
- CPE (carboxypeptidase E)
- GREM2 (gremlin 2, DAN family BMP antagonist)
- ATF7IP (activating transcription factor 7 interacting protein)

Gene list: CPC006 AGS 6H-BRD-K37865504-10.0
